Organism: Homo sapiens
Source: Harmonizome dataset Carcinogenome Chemical Perturbation Carcinogenicity Signatures
Set type: small molecule perturbation
Association: gene-small molecule perturbation associations by differential expression of gene following small molecule perturbation
Measurement: gene expression by L1000 assay

Increased expression (35):
CXCL2, MAP7, SUV39H1, NOTCH1, CCL2, SFTPB, INPP4B, GPER1, PFKL, NUDT9, PEX11A, DHDDS, CEBPZ, PPIC, NUP133, DIPK1A, SRC, PSMB8, ANO1, KIF20A, PPP1R8, PEX11B, BAAT, PEX10, SH3BGRL3,
PPCS, TIPARP, SKIC8, EPHA3, SYTL2, PEX13, CDO1, SLC30A10, LILRA4, TCFL5

Decreased expression (24):
- RRP12 (ribosomal RNA processing 12 homolog)
- LDHD (lactate dehydrogenase D)
- GTPBP8 (GTP binding protein 8)
- C2CD5 (C2 calcium dependent domain containing 5)
- CD320 (CD320 molecule)
- PKIG (cAMP-dependent protein kinase inhibitor gamma)
- RFC2 (replication factor C subunit 2)
- ATP6V1D (ATPase H+ transporting V1 subunit D)
- ZMIZ1 (zinc finger MIZ-type containing 1)
- RGS2 (regulator of G protein signaling 2)
- HSPA6 (heat shock protein family A (Hsp70) member 6)
- EIF5 (eukaryotic translation initiation factor 5)
- RABGGTA (Rab geranylgeranyltransferase subunit alpha)
- DENND10 (DENN domain containing 10)
- HSPA8 (heat shock protein family A (Hsp70) member 8)
- OXA1L (OXA1L mitochondrial inner membrane insertase)
- EDEM1 (ER degradation enhancing alpha-mannosidase like protein 1)
- DNMT1 (DNA methyltransferase 1)
- IDH1 (isocitrate dehydrogenase (NADP(+)) 1)
- CD163L1 (CD163 molecule like 1)
- ZNF586 (zinc finger protein 586)
- ZRSR2 (zinc finger CCCH-type, RNA binding motif and serine/arginine rich 2)
- NRIP1 (nuclear receptor interacting protein 1)
- CLTCL1 (clathrin heavy chain like 1)

Gene list: CRCGN014_HEPG2_24H:O07
BRD-K63993117 40.6 um perturbation at 24 h in HEPG2 (Carcinogenome)
